Set: SIAH1
Species: Homo sapiens
Database: Harmonizome dataset CM4AI KOLF21J CRISPRi Gene Perturbation Atlas
Description: siah E3 ubiquitin protein ligase 1. This gene encodes a protein that is a member of the seven in absentia homolog (SIAH) family. The protein is an E3 ligase and is involved in ubiquitination and proteasome-mediated degradation of specific proteins. The activity of this ubiquitin ligase has been implicated in the development of certain forms of Parkinson's disease, the regulation of the cellular response to hypoxia and induction of apoptosis. Alternative splicing results in several additional transcript variants, some encoding different isoforms and others that have not been fully characterized. [provided by RefSeq, Jul 2008] (NCBI Entrez Gene Database, 6477)
Set type: gene perturbation
Association: gene-gene perturbation associations by differential expression of gene A following perturbation of gene B
Measurement: gene expression by RNA-seq

Increased expression (261):
SLC5A9, GABRA4, KCNE1, MROH5, OCM, HRH4, PCDH8, OSR2, CCDC183, BMP8A, UBQLNL, FAM186B, ADRA1D, KCNJ2, EDAR, AMH, UCN, PANO1, SMIM22, CCDC163, MRC1, SLC17A6, GOLGA8H, CFAP141, FAM167A,
GLUD2, NFE2, HIGD1C, ASAP2, RFC3, PAX8, BTLA, ASGR2, OR2AG1, IL5RA, MRPL53, ZBTB47, SOX12, C11orf58, OR10A3, TMEM151A, SLC25A41, NOD2, AIFM3, GDNF, NFAM1, DPPA5, SPDYE11, SHD, GAD1,
S100A1, LTF, LGALS4, LGALSL, INTS8, ABCA4, OCSTAMP, MROH6, TUBB8, TLX3, PTGFR, UBE2U, HAS1, SFTPD, GUCY2F, OR1L6, MOGAT3, C1QB, SLC22A9, CXXC5, LOC124909439, BNC1, IFIT1B, MAGI1, VSIG8,
TAF1L, CNTN6, SAMD15, PTH, VCX3A, SAA1, OVOL1, ADGRG7, MGAM, OR9H1, SAXO5, H4C15, SLC49A3, AJM1, FYB1, TLE7, EIF2S3B, MT4, ZNF728, ROPN1L, CCR3, EXOC3L1, COX4I2, FOXQ1, FOLR1,
IL4I1, CSRP3, TNFRSF13B, PCDHA7, HPCAL4, BSND, CD19, SPINK4, SIX3, P2RY2, PRR18, ADGRG1, TLR2, HAPLN2, FAM43B, ITK, TRIM61, TEX101, MAGEB3, IL12RB1, TAS2R31, CABP4, DNAJC27, TCEA3, EXTL1,
CEBPA, CST4, HCRT, DQX1, S100A14, BTNL8, ARR3, FAM222B, CNTF, CFI, IER5L, TOPAZ1, OR1B1, HSF4, PLA2G4E, HS3ST6, CABP7, GAL3ST2, GLYATL3, TMEM132E, MKRN3, TRADD, CYP4F22, HSD11B1, SH2D1B,
MNDA, SERPINB8, PCDHAC2, GBX2, CXorf58, PLA2G5, BCLAF1, MB, INSM1, NT5DC4, FAM209A, DRD2, STAB1, CHRNA2, LRRC15, ABCB1, TAAR6, ITGB3, CRYBA1, SLC17A8, GOLGA8Q, MYO16, COCH, TECRL, NR2F1,
CD3E, PSD2, DCAF8L2, LRRC74A, NEUROD1, MAGEC3, CYP3A43, CACNG7, ASCL5, SDSL, LPO, HRG, MAEL, LHX6, TMIGD3, FGF6, ANK2, AMELX, PRR15L, APOA1, KRTAP5-2, SLITRK2, PRRX1, EBI3, TMIGD2,
ZMIZ2, LUC7L2, ERCC3, PIK3R6, AWAT1, KIF18B, ABCA12, ACP2, CRTC2, HMCN2, RPL7L1, TDRP, BCL7A, HIP1R, AVPI1, BAG5, PCBD1, CD1D, ELL2, SPTAN1, CDC16, PLEKHH2, AHCYL2, SEPTIN5, KLF7,
HYDIN, LAMP1, CDH24, LNX2, SYMPK, TRABD2A, B4GALT2, RHBDD2, GSDME, KPTN, RNF13, POLM, HPS4, MCTS1, ENTR1, CDC42EP1, SWT1, YTHDF2, DENND2A, B3GNT5, WDR1, MTPAP, FN3K, CDC123, IRF2BPL,
NUP160, DUS2, TARBP1, KANK3, RAVER1, KIF22, CTSA, USP10, KATNIP, PPM1N, ZNF395

Decreased expression (161):
CLDN18, PIH1D2, HSPE1, FBXO48, ENSA, ANKRD7, ACSS1, LRATD1, RHBG, OR6A2, PFDN5, S100A2, CCDC110, TMEM121, MRO, B3GALT2, B3GNT7, CYP26A1, SMG9, BCAS1, POU5F2, MYNN, PRDX1, MAFB, ARHGEF25,
C12orf42, ETV2, MYO10, GSG1, CRIM1, OR2AT4, RPL14, OAT, TCF24, OPN3, DUSP1, AHCYL1, PHAF1, KY, SELENOH, TNFRSF19, TRIM66, ANKRD34A, SH2D6, WNT3A, LACC1, IL11RA, TMPRSS11D, TMEM14A, SLC22A14,
DPF3, LOC124904542, TEKTIP1, SLC31A2, FNDC8, PENK, SVOP, TSPYL5, CRYBA4, CD53, CLMB, GRIN3B, ARPC5L, COX6C, BEST2, RUMY3, EFCAB12, NGF, COL14A1, CAPS2, RGS11, KPNA7, ZNF512, XG, PEX11G,
FAM124A, FRS3, ATF4, SOHLH2, RPL39, TRAPPC3, ARHGAP17, ARID5B, GLYATL1, ZFTA, KRR1, MED1, TIGD1, RIT1, SRI, PHTF1, PEBP1, THUMPD1, RGS12, C16orf95, TTI1, FURIN, RPL17, RTCA, TOX3,
RPL26, PSMA1, NANP, CPXM1, ADH4, NPIPA2, RENBP, DLC1, TMEM213, RDH10, ZC3H13, MTF1, RCN3, GAL, ZC3HAV1, H3C6, UBB, ANKRD37, PSMB2, ANKRD16, MTBP, RECK, CIZ1, RPLP1, GALNT13,
DROSHA, RCCD1, MIGA1, PPA1, KCNE5, TMEM35A, LANCL1, PILRB, NFKBIA, KDM8, TMEM51, THAP1, EPHB1, THAP2, MOB4, FLT4, ITCH, CNOT6L, C19orf25, PALM, SF3B6, RB1CC1, METTL13, CYP4V2, TMEM221,
ACP5, PCSK4, HDAC5, ZNF836, PLOD1, MRPS6, SNRPD1, PSMA4, SLC12A8, ESD, RPSA2
